Set: CPC001 PC3 24H-ryuvidine-10.0
Species: Homo sapiens
Database: Enrichr library LINCS L1000 Chem Pert
Set type: genes differentially expressed after treatment with a drug or compound
Resource: https://clue.io/

Up-regulated or higher (59):
- NPR2 (natriuretic peptide receptor 2)
- ZNHIT1 (zinc finger HIT-type containing 1)
- ZNF839 (zinc finger protein 839)
- ALDH3A2 (aldehyde dehydrogenase 3 family member A2)
- HSP90B1 (heat shock protein 90 beta family member 1)
- HSPH1 (heat shock protein family H (Hsp110) member 1)
- NPAS2 (neuronal PAS domain protein 2)
- TRPM3 (transient receptor potential cation channel subfamily M member 3)
- ASAH1 (N-acylsphingosine amidohydrolase 1)
- PTPN21 (protein tyrosine phosphatase non-receptor type 21)
- DTX2 (deltex E3 ubiquitin ligase 2)
- IL16 (interleukin 16)
- LRRC41 (leucine rich repeat containing 41)
- POLR1HASP (POLR1H antisense, pseudogene)
- HNF4G (hepatocyte nuclear factor 4 gamma)
- APMAP (adipocyte plasma membrane associated protein)
- HACL2 (2-hydroxyacyl-CoA lyase 2)
- ABR (ABR activator of RhoGEF and GTPase)
- PID1 (phosphotyrosine interaction domain containing 1)
- UBQLN2 (ubiquilin 2)
- TSKU (tsukushi, small leucine rich proteoglycan)
- CMAS (cytidine monophosphate N-acetylneuraminic acid synthetase)
- BTF3P11 (basic transcription factor 3 pseudogene 11)
- IGHM (immunoglobulin heavy constant mu)
- ZP2 (zona pellucida glycoprotein 2)
- INO80B (INO80 complex subunit B)
- BIN1 (bridging integrator 1)
- RGS9 (regulator of G protein signaling 9)
- OSBPL7 (oxysterol binding protein like 7)
- TM9SF1 (transmembrane 9 superfamily member 1)
- DICER1 (dicer 1, ribonuclease III)
- CCDC59 (coiled-coil domain containing 59)
- TCP10L (t-complex 10 like)
- EPHX2 (epoxide hydrolase 2)
- ZRSR2 (zinc finger CCCH-type, RNA binding motif and serine/arginine rich 2)
- HUNK (hormonally up-regulated Neu-associated kinase)
- CREB3L1 (cAMP responsive element binding protein 3 like 1)
- IBTK (inhibitor of Bruton tyrosine kinase)
- APOOL (apolipoprotein O like)
- ZNF93 (zinc finger protein 93)
- APOE (apolipoprotein E)
- ZNF84 (zinc finger protein 84)
- ZNRF4 (zinc and ring finger 4)
- HDC (histidine decarboxylase)
- MTMR7 (myotubularin related protein 7)
- GJD2 (gap junction protein delta 2)
- NOX4 (NADPH oxidase 4)
- CLCNKB (chloride voltage-gated channel Kb)
- AASS (aminoadipate-semialdehyde synthase)
- DPF2 (double PHD fingers 2)
- CACNA1I (calcium voltage-gated channel subunit alpha1 I)
- HUS1 (HUS1 checkpoint clamp component)
- ECEL1 (endothelin converting enzyme like 1)
- MELK (maternal embryonic leucine zipper kinase)
- IL22RA1 (interleukin 22 receptor subunit alpha 1)
- NFKBIB (NFKB inhibitor beta)
- CAST (calpastatin)
- NR3C1 (nuclear receptor subfamily 3 group C member 1)
- KIAA0485

Down-regulated or lower (88):
- ABCD1 (ATP binding cassette subfamily D member 1)
- ACAT1 (acetyl-CoA acetyltransferase 1)
- ADAR (adenosine deaminase RNA specific)
- ADK (adenosine kinase)
- ADO (2-aminoethanethiol dioxygenase)
- AK2 (adenylate kinase 2)
- ALDH9A1 (aldehyde dehydrogenase 9 family member A1)
- ALDOA (aldolase, fructose-bisphosphate A)
- ALPK3 (alpha kinase 3)
- AMBN (ameloblastin)
- APEH (acylaminoacyl-peptide hydrolase)
- ATF6 (activating transcription factor 6)
- ATXN7L1 (ataxin 7 like 1)
- BABAM2 (BRISC and BRCA1 A complex member 2)
- BAIAP2 (BAR/IMD domain containing adaptor protein 2)
- BHLHE40 (basic helix-loop-helix family member e40)
- BTG3 (BTG anti-proliferation factor 3)
- C1GALT1 (core 1 synthase, glycoprotein-N-acetylgalactosamine 3-beta-galactosyltransferase 1)
- CA4 (carbonic anhydrase 4)
- CACNB1 (calcium voltage-gated channel auxiliary subunit beta 1)
- CASP10 (caspase 10)
- CCDC28A (coiled-coil domain containing 28A)
- CCDC28B (coiled-coil domain containing 28B)
- CCDC33 (coiled-coil domain containing 33)
- CCDC40 (coiled-coil domain 40 molecular ruler complex subunit)
- CCN2 (cellular communication network factor 2)
- CCND3 (cyclin D3)
- CCT3 (chaperonin containing TCP1 subunit 3)
- CDK6 (cyclin dependent kinase 6)
- CHD3 (chromodomain helicase DNA binding protein 3)
- CHN2 (chimerin 2)
- CLEC1B (C-type lectin domain family 1 member B)
- CLINT1 (clathrin interactor 1)
- CLN5 (CLN5 lysosomal BMP synthase)
- COL1A1 (collagen type I alpha 1 chain)
- COMT (catechol-O-methyltransferase)
- COPB2 (coat protein complex I subunit beta 2)
- COX5A (cytochrome c oxidase subunit 5A)
- CPNE1 (copine 1)
- CRCT1 (cysteine rich C-terminal 1)
- CREBBP (CREB binding lysine acetyltransferase)
- CREBZF (CREB/ATF bZIP transcription factor)
- CTDSPL (CTD small phosphatase like)
- CTNNA1 (catenin alpha 1)
- CTTN (cortactin)
- CUL4A (cullin 4A)
- CWF19L1 (CWF19 like cell cycle control factor 1)
- CYLD (CYLD lysine 63 deubiquitinase)
- CYP2A7 (cytochrome P450 family 2 subfamily A member 7)
- DCTN5 (dynactin subunit 5)
- DIAPH1 (diaphanous related formin 1)
- DNAJB1 (DnaJ heat shock protein family (Hsp40) member B1)
- DNMBP (dynamin binding protein)
- DSP (desmoplakin)
- EGFR (epidermal growth factor receptor)
- ELK4 (ETS transcription factor ELK4)
- EMC8 (ER membrane protein complex subunit 8)
- FAM114A2 (family with sequence similarity 114 member A2)
- FBXO38 (F-box protein 38)
- FCER2 (Fc epsilon receptor II)
- FDFT1 (farnesyl-diphosphate farnesyltransferase 1)
- FH (fumarate hydratase)
- FOXO4 (forkhead box O4)
- GFPT1 (glutamine--fructose-6-phosphate transaminase 1)
- GTF2I (general transcription factor IIi)
- HDAC6 (histone deacetylase 6)
- HFE (homeostatic iron regulator)
- LINC01558 (long intergenic non-protein coding RNA 1558)
- MAMLD1 (mastermind like domain containing 1)
- MAPKAPK2 (MAPK activated protein kinase 2)
- NGRN (neugrin, neurite outgrowth associated)
- NPEPL1 (aminopeptidase like 1)
- PAICS (phosphoribosylaminoimidazole carboxylase and phosphoribosylaminoimidazolesuccinocarboxamide synthase)
- PIK3R4 (phosphoinositide-3-kinase regulatory subunit 4)
- RAB21 (RAB21, member RAS oncogene family)
- RETREG2 (reticulophagy regulator family member 2)
- RSRP1 (arginine and serine rich protein 1)
- RUVBL1 (RuvB like AAA ATPase 1)
- RXYLT1 (ribitol xylosyltransferase 1)
- SNX6 (sorting nexin 6)
- SQSTM1 (sequestosome 1)
- STAT5B (signal transducer and activator of transcription 5B)
- STX4 (syntaxin 4)
- TMCO1 (transmembrane and coiled-coil domains 1)
- TMEM74B (transmembrane protein 74B)
- TRIM2 (tripartite motif containing 2)
- WASHC5 (WASH complex subunit 5)
- ZNF451 (zinc finger protein 451)
